Organism: Homo sapiens
Source: Enrichr library LINCS L1000 Chem Pert
Set type: genes differentially expressed after treatment with a drug or compound
Resource: https://clue.io/

Up-regulated or higher (40):
SIGLEC8, ZNF492, UBR7, TAPBPL, TADA3, AOX1, BHLHE40, PPP2R3B, IMPG1, BAG3, SPICE1, PROM1, HLA-DRA, PRPF18, PROS1, CDC14B, IDUA, KAZALD1, DMWD, DNAJB4, PRAMEF11, INO80B, ITCH, NRIP3, SYNRG,
KIAA0509, PSG3, KCNS1, CYP2E1, ALG12, ALDOB, ENPP1, ABHD6, ZNF821, ACTL7A, ITGA8, ALMS1, MTMR4, ATP2B3, IL17RC

Down-regulated or lower (17):
- ATP6V0E1 (ATPase H+ transporting V0 subunit e1)
- GOLPH3 (golgi phosphoprotein 3)
- WIPI1 (WD repeat domain, phosphoinositide interacting 1)
- ATF4 (activating transcription factor 4)
- ISL1 (ISL LIM homeobox 1)
- ARMC9 (armadillo repeat containing 9)
- GREM2 (gremlin 2, DAN family BMP antagonist)
- SNHG20 (small nucleolar RNA host gene 20)
- IGFBP2 (insulin like growth factor binding protein 2)
- BBLN (bublin coiled coil protein)
- ST3GAL5 (ST3 beta-galactoside alpha-2,3-sialyltransferase 5)
- GATA3 (GATA binding protein 3)
- NPY (neuropeptide Y)
- DCAF11 (DDB1 and CUL4 associated factor 11)
- ABCD1 (ATP binding cassette subfamily D member 1)
- IGFBP1 (insulin like growth factor binding protein 1)
- EVA1B (eva-1 homolog B)

Set: CPC006 HA1E 24H-abt-263-10.0
